Organism: Rattus norvegicus
Source: Enrichr library DrugMatrix
Set type: genes differentially expressed in rat or human cells and tissues after a compound
Resource: https://ntp.niehs.nih.gov/drugmatrix/

Up-regulated or higher (307):
Acta2, Actr3b, Adora3, Adprs, Akr1a1, Akr7a3, Alb, Ap2m1, Apcs, Apoa1, Apoa5, Arf4, Tat, Atp1b3, Atp5f1d, Atp5mc3, Atp5pb, Atp6ap2, Banf1, Brd2, Btf3, Btg2, Bzw1, C1qbp, C4bpa,
C4bpb, Canx, Ccl2, Ccl6, Ccng1, Cd53, Cd63, Cd74, Cdc42, Cdh1, Cdh17, Cdipt, Cdkn1a, Cdv3l1, Ceacam9, Cfl1, Clcn1, Cltc, Clu, Cmpk1, Cnp, Col4a1, Cops9, Cotl1, Cstb,
Ctsd, Ctss, Cxcl1, Cxcl10, Cxcl9, Cycs, Cyp1a1, Cyp2c22, Ddx27, Ddx39a, Dnpep, Dstn, Dusp2, Dynll1, Eef1b2, Eef1e1, Eif2s1, Eif2s2, Eif3g, Eif4a1, Eif5, Emc3, Enc1, Epcam, Ephx1,
Esd, Etf1, Fbl, Fbxw11, Fcgr3a, Fgb, Fkbp1a, Flna, Fth1, Gabarap, Gadd45a, Gar1, Gars1, Gc, Gda, Gdf15, Gdi2, Glod5, Gpha2, Gpnmb, Gspt1, Gstm1, Guk1, Hck, Hmga2,
Hmgn1, Hmox1, Hnrnpa1, Hnrnpf, Hp, Hspa5, Hspa8, Hspb8, Hspe1, Ifit3, Ifrd1, Ipo7, Irf1, Irf7, Irf9, Junb, Kansl2, Kcna2, Klf6, Pnp, Lcn2, Ldha, Ldhal1, Lgals3, Lgals3bp,
Lilrb4, LOC100910973, LOC120101643, LOC120102456, LOC498277, Lsp1, Lsr, Lurap1l, Lyz2, Mal2, Mbd3, Minpp1, Mrpl17, Mrpl9, Mrps18b, Mtpn, Myh9, Ndufb10, Nedd4, Nek6, Nfe2l2, Ngdn, Nherf1, Ninj1, Nlgn2,
Nop58, Npm1, Nptxr, Nsun2, Oas1k, Oasl, Odc1, Orm1, Oser1, Osgin1, P4hb, Pabir1, Pcbp1, Pck1, Pecr, Pelo, Perp, Pgam1, Pgap6, Pgk1, Phb2, Phlda3, Plac8, Plk2, Plpp2,
Plrg1, Pnpla2, Polr1h, Popdc2, Ppp1ca, Ppp2ca, Ppp2cb, Prdx1, Prps1, Psma1, Psma2, Psma4, Psma5, Psma6, Psmb10, Psmb3, Psmb7, Psmb9, Psmc2, Psmc4, Psmd13, Psmd2, Psmd4, Psme2, Pts,
Puf60, Rab11a, Rab5if, Rack1, Ran, Rbbp7, RGD1561181, RGD1563521, Rhoa, Rhog, Rmdn3, Rnf10, Rnf114, Rnps1, Rpl10, Rpl10a, Rpl12, Rpl23, Rpl39, Rps11, Rps15, Rps19, Rps20, Rps3a, Rps6,
Rps8, Rpsa, Rraga, Rrp7a, Rsad2, RT1-Da, S100a4, S100a9, Samd9, Sdcbp, Sec11a, Sec22b, Serp1, Serpina10, Serpina3n, Serping1, Sertad1, Sf3b2, Shfl, Skap2, Slc25a3, Slc38a2, Slc38a3, Slc3a2, Slpi,
Smad5, Smpd1, Snw1, Snx3, Sod2, Spp1, Srm, Ssr2, Stat3, Sub1, Sumo3, Sypl1, Tacr1, Tagln2, Tardbp, Tars1, Tcp1, Tes, Tgm2, Tln2, Tm4sf4, Tmed10, Tmed2, Tmed7, Tnf,
Tnfrsf12a, Tollip, Tpm4, Tpt1, Tuba1b, Tubb4b, Tubb5, Txn1, Tyrobp, Uba2, Ube2b, Ube2f, Ube2j2, Ube2l6, Ube2z, Ubqln1, Ugdh, Uso1, Usp18, Utp3, Vdac3, Vmp1, Vps51, Wbp2, Wdr12,
Wdr83os, Ybx3, Ywhag, Ywhah, Zfp36, Zfp36l1, Zfp598

Down-regulated or lower (293):
Pfkfb1, Cyp1a2, Etfb, Slc22a1, Dhrs3, Sult1a1, Acox1, Mgst1, Slc19a2, Hacl1, Ca3, Kat2b, Fst, Fbp1, Srd5a1, Rarres2, Ugp2, Selenbp1, Naxd, Slco2b1, Yipf1, Kynu, Ivd, Pbld1, Ugt2b15,
Ca5a, Slco1a1, Ces1e, Avpr1a, Nme3, Akr1c14, Mgat4b, Rida, Rnls, Lrp1, Upb1, G0s2, Nnt, Mpst, Gckr, Abhd14b, Gcgr, Mif, As3mt, Ephx2, Abcb6, Lcat, Urod, Pdia3, Cpb2,
Acaa2, Aldh3a2, Acaa1b, Pgrmc1, Scp2, Arap1, Cyp2c11, Ahcy, Mrpl15, Cyp2c6, Sod1, Nrbp2, Pon1, Fah, Gsta2, Tsku, Echdc2, Ces1c, Urah, Serpind1, Acsl4, Vegfa, Acss2, Tmem176a, RGD1565889,
Baat, Trap1, Gnmt, Mtch2, Cyp4f6, Adi1, G6pc1, Fcna, Mpnd, Smim14, Ndufv2, Kank1, Cox7b, Otc, Ndufs7, Ehhadh, RGD1564906, Mdh2, Tmem14c, Auh, Nsdhl, F10, Fmo1, Fasn, Azgp1,
Serpina3c, Dio1, Plg, Crot, Msrb1, Gjb1, Depp1, RGD1565157, Rab38, Tram1, Mst1, Stbd1, Serpina3m, Ibsp, Aadat, Slc10a1, Aqp5, Pah, Isca2, Stac3, Qprt, Bckdhb, Fads2, Atp5f1a, Gsta3,
Stt3b, Pon2, Ftcd, Echs1, Cela1, Pemt, Papss2, Prph, Ndufs2, Amfr, Dpyd, Fabp7, Acadm, Rcbtb2, Rbp1, Gk, Acsl1, Nipsnap1, Slc22a18, Bkgd, Glul, Vkorc1, Csad, Spp2, Dcxr,
Prodh2, Acads, Herpud1, Lamtor2, C3, Hsd17b10, Cyp3a23-3a1, Slc37a4, Cyp3a18, Nit2, Agxt2, Ppp1r3c, Macrod1, Sult1e1, Fahd2a, Sc5d, Asgr2, Hadh, Bsg, Nrep, Apoc1, Tmem53, Dhtkd1, SULT1C1, Slc22a7,
Maob, Akr1d1, Use1, Cyp2a2, Cdc50a, Cyp2f4, Rnf128, Tsc22d1, Lipc, Selenop, Cisd1, Insig2, Cyp7a1, Ethe1, Eci3, Acadvl, Sult2a1, Mat1a, Vtn, Prodh1, Asgr1, Hoga1, Decr1, Pxmp2, Dab2ip,
Acly, Tmem205, Arhgef28, Ei24, Cdo1, Dpp4, Nt5e, Uox, Wbp1l, Mcee, Tmem256, Apoe, Fabp1, Sdc2, Pigr, Abcb11, Dpys, Ddc, Pccb, Ang, Cmbl, Mtarc1, Fads1, Aldh6a1, Sdhb,
Bola1, Fcgrt, Acat1, Khk, Atp5po, Amacr, Fbxo9, Cbs, Mpc1, Gbe1, Ndufb8, Cideb, Xylb, Kmo, Cpn1, Mtarc2, Cyb5a, Ccs, Ebp, Fh, Cth, HSD3B, Tst, Acox2, Glyatl2,
Tmem150a, Cxcl12, Ppa1, Gstt3, Gamt, Dgat2, Hibadh, Hsd17b2, Haao, Enpp2, Nr1h4, Atp5f1c, Cd302, Aadac, Pyroxd2, Stmp1, C13h1orf115, Hao2, Pklr, Alad, Rnase4, Cyp2e1, Fetub, Clpx, St3gal6,
Grhpr, Stard10, Itih3, Adhfe1, Gls2, Marveld1, Abcc6, Acadl, Bri3, Lhpp, Hrg, Sparc, Retsat, Gchfr, Adtrp, Aox1, Klkb1, Adh1c

Gene list: Thioacetamide-200 mg/kg in Saline-Rat-Liver-1d
